nifedipine-6006
Homo sapiens, Harmonizome dataset CMAP Signatures of Differentially Expressed Genes for Small Molecules

Set type: small molecule perturbation
Association: gene-small molecule associations by differential expression of gene following small molecule perturbation
Measurement: gene expression by microarray

Increased expression (100):
- ACAP1 (ArfGAP with coiled-coil, ankyrin repeat and PH domains 1)
- ADARB1 (adenosine deaminase RNA specific B1)
- AHNAK2 (AHNAK nucleoprotein 2)
- ALDH1L1 (aldehyde dehydrogenase 1 family member L1)
- APBB2 (amyloid beta precursor protein binding family B member 2)
- ARHGAP25 (Rho GTPase activating protein 25)
- ARVCF (ARVCF delta catenin family member)
- ASMT (acetylserotonin O-methyltransferase)
- ATP10B (ATPase phospholipid transporting 10B (putative))
- CACNA1I (calcium voltage-gated channel subunit alpha1 I)
- CD52 (CD52 molecule)
- CD58 (CD58 molecule)
- CGA (glycoprotein hormones, alpha polypeptide)
- CIB2 (calcium and integrin binding family member 2)
- COPG2IT1 (COPG2 imprinted transcript 1)
- DNASE1L2 (deoxyribonuclease 1 like 2)
- DRD2 (dopamine receptor D2)
- DUSP13B (dual specificity phosphatase 13B)
- EDN3 (endothelin 3)
- EGFR (epidermal growth factor receptor)
- EIF2S2 (eukaryotic translation initiation factor 2 subunit beta)
- EPHX2 (epoxide hydrolase 2)
- FGF6 (fibroblast growth factor 6)
- FN1 (fibronectin 1)
- GABBR2 (gamma-aminobutyric acid type B receptor subunit 2)
- GLS (glutaminase)
- GPR137 (G protein-coupled receptor 137)
- GUCY1B1 (guanylate cyclase 1 soluble subunit beta 1)
- HFE (homeostatic iron regulator)
- HIVEP3 (HIVEP zinc finger 3)
- HLA-DPA1 (major histocompatibility complex, class II, DP alpha 1)
- HMOX1 (heme oxygenase 1)
- HNRNPH1 (heterogeneous nuclear ribonucleoprotein H1)
- HS3ST2 (heparan sulfate-glucosamine 3-sulfotransferase 2)
- HSD3B1 (hydroxy-delta-5-steroid dehydrogenase, 3 beta- and steroid delta-isomerase 1)
- IGHG1 (immunoglobulin heavy constant gamma 1 (G1m marker))
- IGLV3-19 (immunoglobulin lambda variable 3-19)
- IL17RC (interleukin 17 receptor C)
- IL4R (interleukin 4 receptor)
- IRF4 (interferon regulatory factor 4)
- ITGB7 (integrin subunit beta 7)
- ITPR1 (inositol 1,4,5-trisphosphate receptor type 1)
- KCNJ15 (potassium inwardly rectifying channel subfamily J member 15)
- KCNN1 (potassium calcium-activated channel subfamily N member 1)
- KCNS1 (potassium voltage-gated channel modifier subfamily S member 1)
- KIF1C (kinesin family member 1C)
- KYNU (kynureninase)
- LAMP3 (lysosome associated membrane protein 3)
- LEFTY1 (left-right determination factor 1)
- LTBP4 (latent transforming growth factor beta binding protein 4)
- MAFF (MAF bZIP transcription factor F)
- MARK4 (microtubule affinity regulating kinase 4)
- MASP1 (MBL associated serine protease 1)
- MED16 (mediator complex subunit 16)
- MICAL1 (microtubule associated monooxygenase, calponin and LIM domain containing 1)
- MICOS10P1 (MICOS10 pseudogene 1)
- MIIP (migration and invasion inhibitory protein)
- MXD4 (MAX dimerization protein 4)
- MYCN (MYCN proto-oncogene, bHLH transcription factor)
- NCR2 (natural cytotoxicity triggering receptor 2)
- NTF3 (neurotrophin 3)
- OR2F1 (olfactory receptor family 2 subfamily F member 1)
- OR3A2 (olfactory receptor family 3 subfamily A member 2)
- OSBPL3 (oxysterol binding protein like 3)
- PBXIP1 (PBX homeobox interacting protein 1)
- PCDHB13 (protocadherin beta 13)
- PCSK6 (proprotein convertase subtilisin/kexin type 6)
- PDE4A (phosphodiesterase 4A)
- PDGFA (platelet derived growth factor subunit A)
- PGAM2 (phosphoglycerate mutase 2)
- PIK3IP1 (phosphoinositide-3-kinase interacting protein 1)
- PIP5K1B (phosphatidylinositol-4-phosphate 5-kinase type 1 beta)
- PODNL1 (podocan like 1)
- POFUT1 (protein O-fucosyltransferase 1)
- POU2F2 (POU class 2 homeobox 2)
- PPARA (peroxisome proliferator activated receptor alpha)
- PRDM2 (PR/SET domain 2)
- PTCRA (pre T cell antigen receptor alpha)
- PTPRJ (protein tyrosine phosphatase receptor type J)
- RASGRP2 (RAS guanyl releasing protein 2)
- RB1 (RB transcriptional corepressor 1)
- RUNX1 (RUNX family transcription factor 1)
- SBNO1 (strawberry notch homolog 1)
- SFTPD (surfactant protein D)
- SH3PXD2A (SH3 and PX domains 2A)
- SIGLEC6 (sialic acid binding Ig like lectin 6)
- SLC7A11 (solute carrier family 7 member 11)
- SPAG8 (sperm associated antigen 8)
- SYNPO2L (synaptopodin 2 like)
- TBKBP1 (TBK1 binding protein 1)
- TBX2 (T-box transcription factor 2)
- TCHH (trichohyalin)
- TM2D1 (TM2 domain containing 1)
- TMPRSS15 (transmembrane serine protease 15)
- TRD (T cell receptor delta locus)
- TRPM2 (transient receptor potential cation channel subfamily M member 2)
- TSKS (testis specific serine kinase substrate)
- TTC12 (tetratricopeptide repeat domain 12)
- WIZ (WIZ zinc finger)
- ZNF318 (zinc finger protein 318)

Decreased expression (98):
- IFT81 (intraflagellar transport 81)
- SGK1 (serum/glucocorticoid regulated kinase 1)
- H4C4 (H4 clustered histone 4)
- RNPEPL1 (arginyl aminopeptidase like 1)
- RP2 (RP2 activator of ARL3 GTPase)
- RNASEL (ribonuclease L)
- GPR19 (G protein-coupled receptor 19)
- BATF (basic leucine zipper ATF-like transcription factor)
- THOP1 (thimet oligopeptidase 1)
- IL17RA (interleukin 17 receptor A)
- MAFB (MAF bZIP transcription factor B)
- NIPAL2 (NIPA like domain containing 2)
- ZNF665 (zinc finger protein 665)
- NXPH4 (neurexophilin 4)
- CHML (CHM like Rab escort protein)
- ATG16L1 (autophagy related 16 like 1)
- IQSEC2 (IQ motif and Sec7 domain ArfGEF 2)
- LINC00115 (long independently transcribed non-coding RNA 115)
- FAM131A (family with sequence similarity 131 member A)
- C5AR2 (complement C5a receptor 2)
- SEMA4D (semaphorin 4D)
- RAB30 (RAB30, member RAS oncogene family)
- MAPKBP1 (mitogen-activated protein kinase binding protein 1)
- MNS1 (meiosis specific nuclear structural 1)
- ARHGDIB (Rho GDP dissociation inhibitor beta)
- CHST10 (carbohydrate sulfotransferase 10)
- PRPH (peripherin)
- MAMLD1 (mastermind like domain containing 1)
- CRY1 (cryptochrome circadian regulator 1)
- SLC38A12 (solute carrier family 38 member 12)
- ITPKB (inositol-trisphosphate 3-kinase B)
- RAB3D (RAB3D, member RAS oncogene family)
- SPRY2 (sprouty RTK signaling antagonist 2)
- RPGR (retinitis pigmentosa GTPase regulator)
- POMT2 (protein O-mannosyltransferase 2)
- ZFP69B (ZFP69 zinc finger protein B)
- CD302 (CD302 molecule)
- MYO1F (myosin IF)
- EHHADH (enoyl-CoA hydratase and 3-hydroxyacyl CoA dehydrogenase)
- SNAPC2 (small nuclear RNA activating complex polypeptide 2)
- CORT (cortistatin)
- PRRG1 (proline rich and Gla domain 1)
- PHC1 (polyhomeotic homolog 1)
- UNC119 (unc-119 lipid binding chaperone)
- OTUB2 (OTU deubiquitinase, ubiquitin aldehyde binding 2)
- ACSF2 (acyl-CoA synthetase family member 2)
- ADGRG2 (adhesion G protein-coupled receptor G2)
- PMP22 (peripheral myelin protein 22)
- HERC6 (HECT and RLD domain containing E3 ubiquitin protein ligase family member 6)
- MAGEF1 (MAGE family member F1)
- MFAP2 (microfibril associated protein 2)
- ZFP37 (ZFP37 zinc finger protein)
- BMP4 (bone morphogenetic protein 4)
- SPINK5 (serine peptidase inhibitor Kazal type 5)
- NECTIN2 (nectin cell adhesion molecule 2)
- PMCH (pro-melanin concentrating hormone)
- ZNF573 (zinc finger protein 573)
- LIN7B (lin-7 cell polarity scaffold B)
- SLC26A2 (solute carrier family 26 member 2)
- FBXW7 (F-box and WD repeat domain containing 7)
- PODXL (podocalyxin like)
- WDR91 (WD repeat domain 91)
- ZFP30 (ZFP30 zinc finger protein)
- MYL5 (myosin light chain 5)
- AUH (AU RNA binding methylglutaconyl-CoA hydratase)
- XK (X-linked Kx blood group antigen, Kell and VPS13A binding protein)
- IRF9 (interferon regulatory factor 9)
- TRABD (TraB domain containing)
- MRM1 (mitochondrial rRNA methyltransferase 1)
- PFDN1 (prefoldin subunit 1)
- ULBP2 (UL16 binding protein 2)
- NACA2 (nascent polypeptide associated complex subunit alpha 2)
- LIG4 (DNA ligase 4)
- MITF (melanocyte inducing transcription factor)
- IFITM1 (interferon induced transmembrane protein 1)
- KLHL2 (kelch like family member 2)
- S100A4 (S100 calcium binding protein A4)
- H2AC14 (H2A clustered histone 14)
- TASP1 (taspase 1)
- IFI6 (interferon alpha inducible protein 6)
- SPIDR (scaffold protein involved in DNA repair)
- TMEM209 (transmembrane protein 209)
- RASSF1 (Ras association domain family member 1)
- TTBK2 (tau tubulin kinase 2)
- KANSL1L (KAT8 regulatory NSL complex subunit 1 like)
- ALPK1 (alpha kinase 1)
- USP18 (ubiquitin specific peptidase 18)
- SULT2B1 (sulfotransferase family 2B member 1)
- HSPA2 (heat shock protein family A (Hsp70) member 2)
- RANBP17 (RAN binding protein 17)
- GLB1L2 (galactosidase beta 1 like 2)
- THBS3 (thrombospondin 3)
- GABRA2 (gamma-aminobutyric acid type A receptor subunit alpha2)
- PDE12 (phosphodiesterase 12)
- CRIP1 (cysteine rich protein 1)
- TUBA3D (tubulin alpha 3d)
- CADPS2 (calcium dependent secretion activator 2)
- TRAF2 (TNF receptor associated factor 2)
